# GSE142210 2 V 10 PANOBINOSTAT HUMAN

Organism: Homo sapiens
Source: Enrichr library RummaGEO DrugPerturbations 2025
Set type: genes differentially expressed after treatment with a drug or compound
Resource: https://rummageo.com/

Up-regulated or higher (1367):
SMYD5, PRAME, COIL, STAT5A, HIPK3, UBAP2, CLDN1, FUBP1, VRK1, RNF44, UBASH3B, PABPC4, ZNF215, PLEKHA1, PSMD11, KCTD7, FBRS, ATN1, RAP2C, GNL3L, FAIM, TMEM268, DLL3, ZFP30, MARCHF8,
USP11, SLIT3, KAT7, ESRP2, NALF2, ARMCX4, ULK1, ZBED5, RELA, HOXB2, AKT1S1, CTBP2, ULK2, SENP6, TP53I3, PIGO, H2AJ, HMOX1, ZNF569, ZNF233, SLC6A8, TBP, PGAP4, STXBP5, SLC25A38,
RCC1L, GATA2, KIF4A, PPP2R2C, MFAP2, MSANTD3, TMEM156, NFKBIL1, ECPAS, NFKB2, ZC3H15, ZFAND3, BARX2, PPP3R1, QRSL1, PDS5A, REXO2, CERS2, PTGR3, APOC1, MYO1B, FAM24B, BLOC1S3, PRDM8, HSPBP1,
TBC1D15, FNBP4, EVPL, FAM184A, LIF, BCL10, SOX17, CEBPG, LRIG3, RHOG, BEX2, PKP3, ZNF391, TARS1, PRXL2A, ARHGAP27, FRMD5, FAHD2B, FBXO11, STAT5B, EGFLAM, GSK3A, CD164, MX1, RBAK-RBAKDN,
EEIG1, MAZ, NR2C2AP, SERPINH1, TESK1, RERE, TTC28, HSPA6, TEN1, AMPD3, VEGFA, TFG, CGAS, EPOP, IL13RA1, ANGPTL4, COL11A1, NTSR1, TFCP2, SLC25A2, ANO9, RBM39, SLC35F2, SIRT1, RNF128,
SLFN11, AUNIP, EPS8L1, UBQLN1, PKMYT1, TMEM26, IGF2BP2, CDK17, WAPL, IMMT, PNN, PADI2, CACNA2D1, C3orf52, TBCB, MUS81, ARMCX1, ITGB5, DHX32, CRYBG1, CDCA8, TCOF1, SPATS2L, CDCP1, LCORL,
CDK13, PA2G4, HSPA2, HNRNPF, TIMM23B, KRT8, AIRIM, GALM, PATZ1, RPP38, MDM2, PMS2, PKN2, TFR2, PGGT1B, ITPKB, WWTR1, TLE3, QKI, BHLHE40, PAX2, CDK11B, QNG1, TBX18, TSPAN15,
RPP25, KMT5A, RBP4, HMGA1, TM4SF18, CHRAC1, PLEKHJ1, ENTR1, MAPK13, TNFRSF10A, COLGALT2, RAB40C, BCL7B, U2AF1L4, ARHGEF6, MICAL1, CCDC137, AAAS, SNRPN, DSC3, ZNF444, HTATIP2, SH3GLB1, SARS2, HNRNPU,
DDX51, LIN28B, ARMC5, MYADM, CASC3, IRAK1, MAP7D1, DIO3, PLBD1, IFNL2, FIZ1, RACGAP1, ARF6, SLC4A1AP, INTU, ECH1, EZR, DRAP1, ELF4, OASL, RBM27, PHF14, WDR45B, CD40, ATE1,
HPS1, RNF182, SUPV3L1, BCL2L2, FOSL1, NRROS, SIGIRR, DGAT2, EOMES, FMR1, CMTM7, NHLRC2, TRAF3, KCNK6, MKI67, SERPINB1, ZNF449, STX2, MYC, CHST3, C5orf63, ARAF, RIN3, FOXL1, SUV39H1,
EPB41L4B, NFKB1, ETF1, FBXO17, DPP3, PPP2R2D, TTC27, TM4SF1, IL18, NOL9, RELB, PALD1, PAK4, ZNF585B, NT5C, TYW3, IRAK2, RSAD2, UTP18, TFE3, YIPF6, DRC8, CPT1A, ECEL1, MTHFD2,
TBC1D25, UBA5, FAM217B, LOC102724023, PTPN20, TIMM44, FBXO6, SACK1H, PTPN6, UBE2E1, RMND5B, PUS1, NPAS2, MICALL1, ANP32B, OOEP, TWNK, MDFI, ELOVL2, ZBTB24, TEDC1, MRPL3, DBNDD2, SPSB1, TAF1B,
PYCR1, FGF11, PNO1, KBTBD2, ZNF829, ZBTB1, HOXC9, SPINT2, PRSS22, HSPD1, CEP15, PDLIM4, SUSD1, TRMT2B, EML2, DAZAP1, POLR1E, IFIT3, SLC35F6, ZNF628, DNAH14, MOCOS, C6orf132, PITPNC1, BEGAIN,
GARIN2, BMP6, LIMD1, ZNF229, VPS54, ICA1L, TMEM185B, SLFN13, PBX3, PLD6, NCKAP1, RAD23B, SRSF8, PSMC1, ZYX, BMAL2, BAIAP2L1, BUD13, SLC25A43, ZNF326, ZNF689, SFMBT1, COQ10B, GAREM2, BHLHE41,
NUCKS1, ATXN2L, UBE2E2, MIX23, FBXO27, TMEM216, SSC5D, TCERG1, MRPS34, RNPEPL1, PRG2, CCDC74A, CRTC3, NOC3L, KLF6, YY1, TTC39A, ANKRD18B, UCK2, STK26, CRACD, OCLN, SLC16A5, ASB1, ADNP2,
TVP23C-CDRT4, CES1, PLEK2, TRIM6-TRIM34, JMJD1C, FSD1L, FAM219A, MARK3, RRM1, IL11, SNX9, DKC1, EPC1, YBX2, ZNF639, ZNF26, ZNF195, APH1A, HOMER2, CAPN2, OTUD5, DOHH, RASGEF1A, DACT2, SPATS2,
LRRC8B, FHL2, TMBIM4, CEP57L1, METTL1, PTPRH, SMAP1, XPOT, VASP, ZNF770, ZNF787, RHBDD1, EIF3B, SKA1, RIOX1, NIPSNAP2, APOE, LRIF1, CACNA1D, ZNF543, ZNF546, SETD1B, B4GALNT1, TUBE1, LUC7L2,
ZNF529, YARS2, SIAH2, ZCWPW1, INPP5A, CENPO, LAMC3, HEYL, APOOL, RNASEH1, AKIRIN1, CCDC59, RCC2, SLC29A1, SLTM, FBLN1, BUB3, NAPRT, TIAL1, THSD4, ERRFI1, PLAU, TMEM184A, BIRC2, RABGEF1,
RNF10, PSMC4, DNAJA4, TACC2, NCAPG, PBLD, ZFP36, VPS35L, SPRY2, HAUS2, ZFR, VAX1, ZNF780B, RRAGC, GOLT1A, GDA, GPATCH3, ATF7IP2, AVEN, ZDHHC18, RNF103-CHMP3, FOXK1, PTPN12, CPNE8, KCNQ4,
HOXC11, PODXL2, ZNF518A, PDE10A, ZNF532, CCDC86, BAG2, MX2, MYO5C, STRN3, GABBR2, AKAP12, DDX1, UBXN4, DPF2, PLPPR3, SH3D19, TLNRD1, TAFAZZIN, TRIP13, JHY, CRY1, ASAP2, MISO1, HOXB7,
SOWAHC, ORC3, TOM1L1, THBD, DLGAP1, DNAJC17, RBBP8, TUBGCP2, ZNF414, KIF23, SLC10A3, KLF16, MREG, IQCB1, ATAD3B, LPIN3, ZFAND4, MISP, SMG9, CDCA5, EMB, SPINDOC, SRP68, C6orf89, MRPS35,
MYEOV, CENPL, MPV17L, PKN3, CLDN4, RAB11FIP2, YARS1, RUBCN, RAB6A, BORCS7, ZNF579, FA2H, LSM14A, CERS6, FZD6, OPA3, HNRNPA2B1, DENND5B, KDM6A, DOLPP1, MTMR9, ODF2L, TAF9B, USP1, WASF1,
VPS52, ZCCHC8, SLC35F3, DERL3, CDC42EP1, ZXDB, CNPY3, HYLS1, GTPBP4, MBOAT1, ZNF385D, ZNF793, MELK, FOXE3, HOXC8, FBLL1, FAM204A, PAF1, FBL, RRN3, BFAR, PTPN9, TNIP2, TBX1, THAP4,
B4GALT6, KAT5, DTX3, KRR1, GET4, RBMX2, SH3BP2, HSD17B12, VAMP8, HOXB9, ZNF780A, PLEKHF2, WTIP, PRKAR1B, ZNF410, CHEK1, ERLIN1, FAF1, PATL1, ZNF736, C1QTNF12, FBXW4, LYSMD4, GCNT2, DDX56,
CAPN12, SMARCD1, TNFRSF10D, CCNT2, NOL10, COL9A3, MYEF2, CSNK1A1, ZNHIT6, MAPK6, EIF5A2, ACOT4, EPC2, KPNA5, ARHGAP4, MED29, TRMT11, ZNF140, ZP3, UBE2M, PARD3, STK32C, GRPEL2, HFE, PMF1-BGLAP,
DDX6, TMEM217, ZNF202, ATIC, TUBB2B, PPRC1, SLK, PWWP2B, ADPRH, SENP1, ECD, REEP3, MARVELD2, GRB10, FAM135A, WDR43, GARS1, ZNF605, CYP27C1, CFAP20DC, DDX39B, SUPT5H, POLL, NAA30, TNFRSF11A,
CSGALNACT2, SPRED2, SAP30BP, GNPDA1, ZBTB44, DNAJB9, GRID1, SYNCRIP, FAM241A, PDGFB, TSSC4, POGK, DNAJA1, LPAR3, IGF2BP1, ZNF268, KCMF1, POPDC3, C1orf174, KRT18, PRKAB1, SATB2, SART1, MUC1, CBLL1,
KLF14, SEMA4B, EIF3J, PRDM5, RPS16, GPAT3, TCF12, ZNF677, UPF3B, CACNG6, SHTN1, INO80D, ATXN2, TGFB1I1, RBM11, MSL1, CX3CL1, CCNJ, TCF7L1, PTPDC1, IRAK3, ALYREF, CAV2, PBX2, PDLIM1,
SEC63, RAD51, NPEPL1, ZNF511, USP3, NMI, ZBTB10, DCTN4, NSMAF, ING5, ZNF514, UBE2D4, HSPBAP1, STOML2, RHCG, MTO1, WSB2, BCL2A1, PCOLCE2, UAP1, MYG1, YAP1, AP5B1, MAP3K10, CARS1,
ONECUT3, THAP12, ZNF641, MERTK, PPCDC, SMAD1, RAB43, TCHP, WDR13, UBE2J1, ZNF461, PMEPA1, DDX43, ST20-MTHFS, PBDC1, POLR2D, NFYC, TRIP4, CPNE7, IL33R, PPP1R14A, RPF2, KRT19, CRABP2, RAB21,
DDAH1, LIPG, TRIB3, ATF7, ZNF768, BAG3, ALOXE3, PPP4R3A, ZFP36L2, CDKL2, CIB2, ZNF587B, PRMT5, ZNF711, RORA, CPEB1, MSL2, PCDHGA5, RAN, RBMX, HDAC7, CELF1, ARID1B, MALL, HMGB3,
RRAGD, TMC7, ZNF764, TGIF1, CYB5R2, OPRD1, DUSP5, GCFC2, ZBTB2, POLR3E, OR2A7, ZDHHC21, ZFP91, CHMP4C, NAIF1, SH2D5, DGKE, HMX3, DNAJC2, PHF12, SHC1, BEND3, TOR4A, PRKCZ, GRHL3,
CSK, FUOM, AKR1E2, PKP4, SET, NFIA, ZNF805, CCT5, SPDL1, ZXDA, XK, CNOT3, HERPUD2, MGAT4B, CHKA, GALNT6, SH3RF1, ARSJ, CCNK, WDR74, EIF3K, TLCD3A, NAA50, PXDN, TES,
ZNF518B, TMEM18, U2AF2, SLC16A14, RNF38, SRGAP1, SP2, MTMR2, ZFAND2A, IDE, MST1R, XKR8, WTAP, ZNF568, ZNF296, ZNF239, PRICKLE3, DYRK1A, KCNQ5, TRIM8, GBX2, SSPN, SDR16C5, PEAR1, CWF19L1,
USP36, REV3L, AGR2, TM9SF3, TLK1, TMPRSS2, USF3, CCDC6, CYP20A1, ATAD1, TSPYL5, FZD9, MEX3C, TRIP12, H2AC25, KLC3, CCDC50, LDB2, LSR, UBAP1, GTF3C3, TBC1D12, NUDT13, SOCS6, C10orf88,
ZNF10, RBPMS2, ZNF84, RYR1, ANPEP, ABLIM1, GDI1, EFNA5, GTF3C6, TIMM50, UBE2Q2, UBXN2A, LZIC, ARID3B, MARS1, PTPN3, KPNA4, HNRNPL, DDX50, FZR1, ZNF865, TADA2B, RASSF1, UBE2R2, TEAD4,
CHORDC1, PRDM4, ITPRIP, SNX10, CENPV, DDX54, HHEX, GJD3, WAC, ADNP, NELFCD, SPINT1, TEX10, CLTA, HDGF, PWP1, ZFPL1, CDCA4, TCP11L1, PPP1R13L, ZNF367, MTRFR, IPO4, KCNG3, ZNF107,
CFLAR, AIFM2, MUC3B, PPARG, BCL7A, RNLS, ZBTB35, P2RX5, DIAPH2, TMEM62, SINHCAF, C1orf115, HENMT1, AKT2, CCT4, LANCL2, RNF19B, CDIN1, FOXC2, IFIT2, HMGA2, B3GALT6, ZNF595, SHH, JPT2,
PRC1, SRSF4, CEP43, ANKRD18A, IRF2BPL, TCEA1, TCP1, ISG20, NFATC1, SUDS3, HSF1, PDCD2L, KLHL35, LPAR2, RBM42, DNAJC9, HOXB4, SCUBE3, TULP4, RNF214, TAB2, MTA3, MCRS1, EPS8L2, SUPT3H,
RDH13, TFPI, SMARCA1, SERPINE1, TCF7L2, ZNF644, ZNF185, SFXN5, SGPL1, OPLAH, EREG, PLAGL1, SOWAHB, STPG1, MXRA8, WDR62, ARAP2, ACAD11, CCL5, PGAP2, FHIP2A, NSUN5, ASAH2B, CHDH, KPNB1,
TBX2, NHSL1, TRIM39, TNFAIP2, HOXB3, CCDC88C, DVL3, LARP1B, RHOF, SVIL, TM9SF4, PPP1R11, EPDR1, TSR2, GHITM, CDC25B, EPCAM, NCK2, MAP7D2, GNA15, EOGT, EID2, WNT7B, UBE2Z, TPX2,
SESN2, TRIM59, HOXB6, LARP1, FOXL2, NES, FBXO2, ENOSF1, GNB1, KIF21A, ZNF33B, ECHDC2, CA8, CBFA2T3, RNF217, TBC1D30, PSMD8, PLCXD1, NACC2, GATA5, PDE3B, GSPT1, SLC38A1, NPRL3, P4HA3,
CD68, UBE2G1, FBXO10, UBE3A, ARID1A, EIF4G2, CACNG8, FOXQ1, ZNF383, KLF10, DNMT3A, DUSP8, ZCCHC3, EXOSC10, IBA57, BOK, RTKN, TMCC1, AGO4, ZNF784, CIZ1, STK35, COLEC11, FAM219B, MYPN,
FAAP24, NEK3, PLEKHG1, GOLPH3, PCDH7, LAMP3, IGFBPL1, CIART, MID2, TMX2, PGF, E2F3, HNRNPC, DLK2, BRD9, ANKRD40, AP3M1, ICAM1, DYRK1B, FAM222B, COXFA4L3, B3GNT5, MCRIP1, ARHGEF5, BRD4,
ZNF165, HNRNPH3, CCDC120, STX1A, ANP32E, RASGRP3, HOXB8, PHKA1, SLC5A6, RHOD, HOXC12, CHFR, PTK6, NUS1, CDK16, CLDN23, FOXK2, ATF5, AURKA, NT5E, CLDN7, PICK1, MSL3B, CYBA, RNPS1,
GLB1L2, SFXN4, NRIP3, GSTT1, ACP7, G2E3, C8orf88, TMLHE, VDAC2, HAS3, KLHL4, SYT9, MCTP1, ATF6B, SCO2, AIDA, ZNF329, CABYR, SCML2, MRTO4, YY1AP1, SF1, ZNF263, SULT4A1, MYO7A,
RREB1, SCRN1, MAP10, RPS6KL1, ABRAXAS2, CTTN, PAQR7, ITPRIPL1, FBXO30, ANKLE2, B3GNT7, HCFC1, TRPV2, FMNL1, ANXA7, PER3, GDNF, MEPCE, N4BP3, TNK1, TUBB6, WT1, BRPF3, VILL, GRK2,
REPS1, DNAJB12, LATS1, RASGRF2, CNKSR1, ELFN1, NKX6-2, CCNYL1, NAA60, NFKBIB, ACVR1, BARX1, ADGRG6, MAP7, STAG2, UPK1B, RPS10-NUDT3, RGS20, VBP1, TRIM28, FAM174B, CNDP2, FAM199X, AAK1, ZNF212,
FOXA2, APTX, HOXB5, ARMCX5, FBRSL1, DSG2, TMEM87A, PCDHB16, QTRT2, SMPD2, CKB, RIGI, LRP12, SACK1G, VPS37B, CCT6A, SERPINB9, MTHFD1L, TTC7B, EFCAB13, SPRY4, PRDM11, H3-7, ZPR1, RNF138,
KIAA1549L, FBXO5, PPP2R5E, GALC, ZNF783, LIMS2, SEMA3E, BNIP1, PER2, TPD52, GOSR1, GLRX3, ALDH1L2, KCTD15, STXBP2, MMACHC, RTCA, GPRASP1, CSNK1D, RNF146, GSTO2, MEF2C, PARP6, PXDC1, AMMECR1L,
JUP, ZNF146, FAM241B, HOXC6, TMEM254, GAB3, FOXD1, LTBP3, SNX14, GJA3, RAD23A, SMU1, NGRN, RASSF3, TLK2, PAQR5, CLPB, GLDC, SFSWAP, NGEF, TRIM47, TYW5, MFGE8, POLR3C, IVNS1ABP,
CNBP, ZBED3, INPP5E, DCPS, ZNF583, F2RL1, SPIRE1, MYBL2, SMNDC1, CYP1B1, PHF7, TRAF3IP2, ECHDC3, EDN1, NME6, MYL9, ATOSB, HSPA9, PGAM5, UPP1, ETS2, BOD1, GABPB1, VWDE, THOC6,
FUT4, NETO2, ARMC8, DVL1, LTV1, B3GALNT1, EIF5, AEN, PLTP, WEE1, GNE, TFAP2E, TRMT61A, SAMD4B, UNG, CTPS1, TIMM21, ZBTB8A, C12orf56, UBA2, TRAF1, CLIP1, RBM3, CLDN3, DPEP3,
PSMD5, DARS1, NOP58, U2SURP, PCGF6, LRRC37B, GATD1, FAR2, C19orf33, KLF11, GRIN2D, TMEM39A, VPS36, KMT5B, PRR13, PLEKHG2, ARHGAP8, SLC12A7, CEP55, AFG1L, PHF19, PEF1, AREG, TMEM144, NEBL,
WIZ, ARSI, CDKN2C, TAF1D, CDV3, ARHGEF35, CARD18, ZCCHC7, DDX39A, PSMD14, LAMC2, GTF2H1, PRKAA2, VRK2, AXIN1, AGO2, VWA1

Down-regulated or lower (1035):
SYT14 CPQ MTUS1 PCYOX1 TNFAIP6 CCDC3 SMARCA2 SLC25A37 DKK3 THEMIS2 C14orf132 PCDH18 AZGP1 SLC2A10 PAPSS2 TLN2 NPTXR SLC7A2 DOK4 SNPH ULBP2 RETSAT NANS BTN3A3 VSIR
DHFR TNFRSF19 CALU TIMP4 RPS4Y1 SCARF2 VDR CXCL12 AQP3 GGT5 TXNDC16 ZFP36L1 SLC2A1 GSTM3 SECTM1 PLOD2 COLEC12 NBEA PXMP2 ABHD12 UBA7 APOBEC3C GAMT STRA6 SSBP3
SSTR2 TIPE1 BDNF METAP2 RAB8B TM9SF2 IFI16 REEP1 PRDX2 SCD5 ACSL6 ANXA6 IFI30 CDH2 SLC16A4 ATP6V1A FAM117A MYZAP MMP15 CTSB SLC16A9 ABAT DIPK1A LYPD6 INSIG1
CFAP119 PTX3 PAQR8 TLE4 OTULINL SLC25A30 TSC22D1 GABRE BST2 EHD3 ITGBL1 B4GAT1 NREP SLPI ITGA11 ARRDC4 TXNRD1 EFHC1 GGT7 ATP6V1B2 SYNDIG1 TRIP6 SNAI2 STC1 CYB5A
C8orf48 SCARA3 SLC2A3 HYCC1 DGKG TSTD1 HTRA1 IL7 MEGF9 SRGN ELOVL3 SNTA1 ITFG1 PPP3CA EMP2 NLRP1 HIBADH KYNU GABRA3 ZCCHC24 NATD1 ITM2C SYP SESN3 SLC16A7
CNRIP1 KCNG1 HMX1 TWIST2 PTPRN2 SLC2A4 KLHL7 FAM89A ZDHHC3 RTN4RL2 EIF4E3 POTEF SLC16A1 KRTAP1-5 TRIM35 AZIN2 PKM PXDN OLIG2 CADPS2 FAM13A P2RX7 STARD5 NMT2 RIMS3
PLCD1 ETHE1 TGFB2 RAB11FIP4 HOXD13 IFFO1 TMEM109 NCKIPSD CDH11 PIERCE1 MMP12 ACADSB SCAND1 PSG4 LAMA4 OAF TXNIP SERINC2 TBC1D2 DHRS2 SLC45A3 NKD1 ZNF488 ARMC9 SP9
ALDH3A1 HLA-F TMEM86A GLIPR1 GLRX CRMP1 RRAGA CDK5 PNKD ALAD OLFML2B TFAP2C SLC46A1 AVPI1 TMEM178B COL6A2 RAC2 HOOK2 MPRIP IGFBP3 CROT PCDH1 IL21R NUDT18 NQO1
CSRNP1 GLB1 G0S2 HPSE NRN1 GAA CDH13 LHX8 IRX2 CLSTN2 AK5 CCN2 CYBRD1 EIF2B3 ASIC1 FOLR2 NSF RCN3 SCRN2 INKA2 PPM1J NMNAT2 FAM47E-STBD1 COL12A1 KHK
IL1RAP PRR5L PLEKHA6 MEIS3 TMEM198 SELL DSEL CYB5D2 SEPTIN3 FOXF1 DPYD GPR161 RFTN1 TMEM132B MPST SAMD9 CTSH SUCLA2 FTL NEURL1B GCAT SUSD4 KIAA0513 APOLD1 LARGE1
PGM2 LTBR PLCB4 ARRB2 TMEM45A MARCKS NEIL3 CRELD2 TMTC1 CARS2 GNAI1 GDPD5 CREB3L3 C1RL DNAJB4 ITGAX FZD7 HMG20B CERK GPR153 PTPRG CD44 SPARC PCDHGA9 KCNS3
IRX1 KAZN GPR176 LRATD1 MAPT CEMIP ALDH6A1 IGFBP7 HECW1 P4HA2 KIF21B ALCAM ERBB3 JARID2 FKBP7 PAX3 TCP11L2 ADAMTS2 NOSIP F3 PLAT MOCS1 RBBP9 NID2 TSPAN7
SFRP1 PIK3C2B TXNDC11 PTGR1 TMEM170B NKX3-1 NXPH4 MAF DHCR24 THEM6 CLN5 SULT1A1 NRXN2 CDK5R2 SLC43A3 OSBPL6 DACT3 RHBDL3 SV2A ADAMTS5 KREMEN1 DOK7 WSCD1 ATP6V0D1 PMP22
CAMK4 MGLL CALR SMYD3 FZD9 KCTD12 CGN SERPINE2 DSE CTSA CDPF1 PBXIP1 EXT2 SORT1 GALNT9 MCF2L PCBP3 PRXL2B TRIM2 STMN3 CREG1 SUSD2 PRADC1 LRATD2 LPL
KRT81 BBS9 PDK3 ACAP3 GMFG TBX3 PAG1 PTPRN PROC LAMB3 AKR1B1 SLC12A8 GYPC LDB2 SAMD9L MAP2K6 USB1 PRDX1 ILDR2 FRY TMEM50B DBT NRCAM FAM107B CCDC69
CFAP69 ATP6V0E2 AHR TCN2 CFH KIF5C RASSF2 ZNF260 VPS16 LEPROTL1 MAPK8IP1 OSBPL3 SLC25A23 EGLN3 TMEM9 MCOLN1 RHOBTB2 COG6 PTPN1 IFNGR1 PFKM RNF170 TYRP1 GFRA1 SLC29A4
PLEKHA4 STON1 IRF1 FZD2 HPCAL4 MLLT3 SLC17A7 IL7R FBXO25 GMPR TPI1 FHOD1 ROPN1L ABTB1 RNF122 RSU1 PRKAR2B ANXA1 SLC46A3 TP53I11 DNAJC22 H1-2 PCCA RAET1G ABCG2
CSPG5 SNN KATNB1 KIAA0930 ANGPT1 HECTD3 CDK18 GNG11 C1orf74 KLF5 HSP90AA1 YPEL2 FOXN3 BIVM TUB TSLP TMEM59L DNAAF3 CYP2U1 ADAMTS9 SLIT2 FUCA1 SLC16A2 UBE2L6 KRT80
P3H3 TMEM47 DPYSL4 ECM1 LTK EPHA4 HSPA5 CLEC11A CBX2 GSTM2 MAGEB6 GCDH ALDH2 FDXR GLI3 PHOSPHO1 FBXO32 REPS2 MECOM CBX8 CYB5R3 GPATCH11 CSRP1 CEND1 SNCB
S1PR3 CYTL1 TRIM4 OLFM1 OPN3 C1R SULF2 CD302 NUDT6 HERC3 GAS6 PTGFRN FSTL1 EPHX1 KLRC2 ABHD10 AGFG2 ABCD3 NTHL1 SDC2 MYLK ELOVL4 GRAMD2B MGST1 IGSF3
RWDD2B TENT5C FAM171A2 ADCY1 ELL2 TLCD4 CEP41 UST IGSF8 ZNF703 ZNF549 LAYN MCOLN2 EFEMP1 SERPINA5 KYAT1 FAM8A1 PPP2R2B PINK1 SORD ITGA1 LYRM9 SMPD1 GBP1 BCAS3
PARM1 IQGAP2 ANKH WDR47 FAM20C TM7SF2 THRA NEDD9 CRTAP COL6A3 MPZL1 CLSTN3 C21orf91 IGFBP6 IL2RB GNB1L PRUNE2 DLC1 GM2A LMF2 RAB40B SLC6A6 BACE2 KCNAB2 MIMS2
GPR155 COL8A1 ZSCAN18 TIMP2 CSRP2 GPNMB OBSL1 BMP7 ACTG1 ADGRA2 LIMCH1 MITF LDLR C1S CALCOCO1 MPG SEPTIN8 R3HCC1 EBF4 TTC8 LYPD1 MAN1C1 LGMN ACBD7 PEG10
HSD11B1L PRCP TSPAN3 MMP2 GDF11 BEX3 PLD3 SLC44A1 UCHL1 HEBP1 CDKN2B C20orf96 EDIL3 TUBA4A AREG LOX KCTD17 RGS2 GLRB KIT ATP1A3 DTX4 TBC1D19 KCNE4 COL5A1
FAM114A1 PDGFRB AIG1 CRISPLD2 UXS1 SHPK OAT PCOLCE SSBP2 PRKD2 ACSF2 LMBRD2 MANBA DCXR TGFBI EPHB3 GRAMD1C PM20D1 SYN1 CPNE3 CDC42EP3 IFT70B TRABD2A THY1 A4GALT
NDRG1 RNF24 CD274 RANBP6 EMP1 CHMP7 TGFBR3 LY6E GPD1L CMBL TTC13 SLC26A6 TPMT NPTX1 UGCG DNAL4 RAI2 TMEM168 ALDH3B1 ZNF502 ARMH4 EFEMP2 CEP19 TBXAS1 LAPTM5
ASAH1 MYCBP2 SH3BP1 MPP2 DDR2 ETFB ADAMTS12 RASA4 CRLF1 CERS4 MYO5B CA12 HDAC5 ATP6V0A1 PDZRN3 GBP2 MAML2 NAAA PLAAT4 FRRS1 TENM3 VIT NRGN TIMP3 GFOD1
ADARB1 RASSF4 EIF1AY CCND3 PTN HLA-DMA ANO10 VANGL1 SLC23A1 DCBLD2 MCEMP1 MAPRE2 CELSR2 SMARCA4 PRRT3 ADAM15 PALLD COL16A1 RBM20 CHPF LRP12 TNFRSF9 TLR4 APOL3 TNFRSF11B
DAAM2 ARHGAP9 NEK9 FILIP1L TSPAN2 SCGB1D1 CD24 DUSP14 SERPINI1 CORO1A RAB27B ARHGAP18 LMO7 TMEM38A TUBA1A EPB41L1 COL4A1 BEX2 F2RL2 GSDME GMDS LACTB ACSL3 GJA1 CLCN4
GRN TKT AHCYL1 PDGFD ZNF23 GPRC5B VASN TWIST1 SCML1 FOXO1 SLC25A42 PRICKLE2 FBXL7 PLCXD2 PRKCA HLA-B SRD5A1 FLT1 MXI1 TTC38 PLPP6 PCNX2 ACAD10 FAM234A TCF7L2
MKNK1 CLEC3B PTGFR NGFR FZD1 SAMHD1 TFRC PTPRM HES6 PMEL MATCAP1 PORCN TMEM37 NEO1 AKR1B10 CREB3L1 RCBTB1 PDIA4 CYP1A1 CYP4F11 EVI5L KCNJ10 RNASET2 PLPPR4 CLIC4
MGAT5 ASMTL HSP90B1 ZNF132 CLU WNT5A GABRB3 MTAP EGFL7 CALD1 GPR37 AK3 PIGK SPATC1L RGS9BP FDFT1 CPOX FHIP1A AP3B2 ARL4D PDE4DIP SIPA1L2 CADM4 BPGM EHMT2
TUBB3 SDC4 EXT1 SMIM29 ABHD17A MT1X FAIM2 APOBEC3B DNER IFI6 VCAM1 CD82 TENT5A PAPSS1 DUSP10 CPT1C NEDD4L CNN2 BACE1 CDON EFNA3 NIPAL3 CCDC80 SPTLC3 RALGAPA2
SLC43A1 ACTG2 GXYLT2 POGLUT2 C1orf21 ASB5 MIPEP ACTBL2 AKT3 BSG ACSS2 CCDC71L MARCHF9 PKP2 CDH6 IFT70A EVA1A TINAGL1 IFI44 HCAR2 C3 ENO2 PHGDH CYP4V2 TMEM130
ALDH3A2 PACC1 CCDC25 PAMR1 GLCE LGALS3BP SLC39A8 PRPS2 MAGEH1 SRXN1 TCAF1 CERCAM SPANXD DHX40 PLK2 RASSF3 C4orf33 BAMBI DMD DGKA ADAM12 PPP1R3C GLIPR2 DOCK11 AMOT
LMCD1 RAB3A SCRN3 RNF138 PXK ADAMTS1 CAPN5 RNF150 TIAM1 CD46 EXTL2 GNAZ SLC27A1 SLC1A1 ACAA1 KDM1B SRPX SARAF SLC33A2 ADAM22 NDRG3 VASH2 GPR137C ST3GAL5 CYFIP2
HEY1 SCUBE1 BMP2 ANKRD29 EEIG2 GFM2 HLA-A PLPPR2 DAB2 BMAL1 KDELR3 SNAP29 IGFBP5 HLA-DRB5 ABLIM2 FZD4 TPST2 ABCG1 SEPTIN5 IGFBP2 HLA-C RASD2 FYN SCG2 BMP1
ARHGAP28 SLC22A4 SEPTIN6 SCFD2 SMARCD3 CNN3 STARD4 SRPX2 TCAF2 L3MBTL3 AKR1C1 ADRB2 FBLIM1 HLA-DMB BCKDHB IDH1 ERLIN2 RAB13 HERPUD1 FN1 LANCL1 MDGA1 NECTIN3 THBS1 ITGA4
MARCHF2 MATN2 MTURN SHMT1 DUSP4 BBS7 PRICKLE1 SEL1L3 DPYSL3 CADM3 CHRM4 LGALS9C APLNR PAIP2B TMEM175 PTPRU ARL15 C1QL1 NPPC FAM43B SCAMP5 CORO2A SLFN5 SNX18 SLC22A17
NPRL2 MPND AIF1L P3H1 IKBKE RBM47 OSGIN1 B3GAT3 GFPT2 RAB29 TMOD2 PLSCR4 TFPI2 CPA4 SEMA3A EYA4 RTN2 LOXL2 CTSF COL4A2 REEP6 CADM1 PCDHB16 SPOCK1 TRIM62
CRISPLD1 ZNF395 ACKR3 ATP6AP2 SLC38A3 ATP1B2 TRO SDHA GNG4 SYT12 ELOVL6 CHML PCDH10 BICC1 SELENBP1 VAMP5 SIRAL2 RAB7B HLA-DRB3 TSPAN33 FBN1 LYPD6B SLC30A3 ANKRD1 BMP4
PCYOX1L TIGD2 CITED2 MBNL2 AMPH VAT1L GSR SH3BGRL SNAP25 COL6A1

Study: GSE142210
